# CPC017 NPC 24H-fccp-10.0

Organism: Homo sapiens
Source: Enrichr library LINCS L1000 Chem Pert
Set type: genes differentially expressed after treatment with a drug or compound
Resource: https://clue.io/

Up-regulated or higher (96):
ADAMTS8, ADH5, AK2, ALOX5AP, ANKRD12, ANP32A, AOX1, AP1S1, APOBEC3A, BBS9, C5, CBLL1, CCL25, CDC42EP1, CEP104, CLCNKB, CLN5, COL19A1, CTBP2, CTF1, CTRB2, CYP1A2, DPF2, DTL, DTNA,
DUSP22, EI24, GAR1, GUF1, HAUS5, HAVCR1, HUS1, IGHMBP2, IL15, ITGB5, ITGBL1, KCNJ12, KCNMA1, L1CAM, LAMP2, LIMCH1, MAP2K2, MAP2K3, MEIS3P1, MLNR, MT1G, MTMR7, MVB12B, NBR1, NCAPD3,
NCR3, NPAS1, NPEPL1, NQO2, NR0B1, NR0B2, NR4A2, OR1D2, PDE4DIP, PKLR, PLSCR2, PLXDC1, PMAIP1, POLR2B, PRNP, PRX, PTMA, PTPRO, REEP4, RFPL2, RFX1, RNASEH2A, RPA1, RPAIN, RREB1,
RRP8, SERPINB13, SLC27A3, SLC29A1, SLC30A10, SOD2, SPINK2, SQLE, SRC, SRGN, TBC1D1, TBX2, TDRD3, TFCP2, TNFAIP8, TUBB6, UBAP2L, UBQLN2, UTP25, WSB1, ZNF329

Down-regulated or lower (80):
ABCA2, ALDH18A1, APOC4, APPBP2, ARAP3, ASGR2, ATP6V0A2, ATP6V1C1, ATP6V1D, BCL7A, BHLHE40, BLCAP, BTBD3, C6orf62, CA7, CACFD1, CADM4, CALR, CAPNS1, CAPRIN1, CASP3, CCDC33, CCDC40, CCDC81, CCT3,
CD7, CDC25A, CDK2, CEACAM5, CEBPE, CENPM, CHKA, CHMP6, CMA1, CNPY2, COL10A1, CPLANE1, CRYAB, CRYBB2P1, CSTF1, CYTL1, DCPS, DEGS1, DEPDC5, DHRS2, DHRS7, DNAJC1, DNAJC9, DYNC2LI1, E2F4,
EED, EHBP1, EML3, ERBB2, ESRRA, FAM120A, FAM149B1, FAS, FOLH1, GAPVD1, GGA1, GNAS, H2BC12, IQGAP1, KIFBP, LSR, NTRK2, OXCT1, PGRMC1, PIK3R4, PIP4K2B, PUF60, SENP6, SLC35F6, STAT5B,
TGFBR2, TIMM17B, TMEM267, WASHC5, ZNF862
